Organism: Homo sapiens
Source: KEA3, L1000FWD kinase drug targets library
Content: genes that change under drugs that target the kinase (L1000)

Genes (413):
CALM1, SERPINB4, CYP2A6, CCT5, DNTTIP2, CASP10, IFI27, HADH, CXCL9, UAP1, PTGER4, TRA2A, MED17, ATP1B1, FA2H, COPS7A, TP53, NDRG1, NNMT, SEC23A, TPP1, DCXR, SIK1, HSPD1, RHOBTB3,
CD44, CDV3, CTSK, ITGAV, ZNF410, TPM2, RCAN2, CHPT1, COL4A6, ARPC1B, RALGDS, PTN, ID3, IQCK, KRT18, PPP3CB, EDNRB, UBXN4, HSP90AA1, MMP7, TUSC3, DESI2, MAP2K2, NXT2, NRIP1,
RIN2, SLC25A36, CHL1, IGLV3-19, TAGLN, S100A6, COPA, PIP5K1A, GGH, PRKCZ, SRSF11, CTH, LAMP1, SERPINI1, SLC19A2, CDC25B, TAF9B, NR2F2, KBTBD11, SLC39A6, NUP160, VEGFC, MAPK1, UCHL1, VGLL4,
TDG, CAPRIN1, PEBP1, AHNAK2, CXCL10, IKZF1, SPATA20, HNMT, FN1, DICER1, DDX3X, MT1M, FHL1, SMAP1, GDE1, APOD, E2F2, NCOA2, S100A8, SERPINA1, WEE1, SLC25A1, SRC, WNK1, B4GALT5,
RRAS2, PWP1, UBE2L3, DVL1, NEBL, RERE, MAGEA3, AMACR, SNX2, ANP32A, PKM, KIF5C, PCOLCE2, KCTD12, CAVIN1, RRP12, MSX1, CTTN, MAT2A, TBL1X, VAT1, TFPI2, BPTF, GBP1, YWHAZ,
GABBR2, RRM1, MSH6, SSBP2, TCTA, NFATC3, MFAP5, CEP68, RPP25, MOXD1, RNF114, SYNGR3, DNAJB14, STK39, BBX, IGLJ3, AREG, PPP2R5E, ELAVL1, ID2, NBL1, KLF6, CXCR4, CSRP2, TYRP1,
TNFSF4, KDELR3, EPAS1, RNF128, DCN, CXCL13, TSPYL5, CHD1, HMGA1, ENPP1, TMEM165, API5, SOBP, RYBP, IGKV4-1, GPATCH8, CYP51A1, OLFM1, SCGB1D2, NEFL, SERPINB3, CXADR, KMT5B, CD59, VEZF1,
ERAP2, LRRFIP1, FBXW11, EIF1AX, MKNK1, WDR1, PRKAB1, PLXNB2, WSB1, PGK1, GPX1, TMEM158, PTP4A2, NOTCH2, SF1, ZNF148, SMARCA4, DDX42, STAG2, SPTSSA, TMBIM6, ITGA3, USO1, N4BP2L1, IGKV1-5,
LYZ, DPYD, EFNB2, RBFOX2, H2BC8, PROM1, DPM3, GLUL, TMSB15A, ASAP1, ERLIN2, RRP8, MAGT1, IGKV3-20, SNRPA1, CLEC2B, CREB3L2, LPL, RECQL, IGFBP4, WASHC4, EIF2AK3, TPR, LGALS1, CCN2,
ST18, CEP57, DDX17, PTPRZ1, HBB, SCNN1A, TMEM97, TNPO1, ADGRG2, LTF, JAG1, MECOM, CDK2, SOWAHC, EPB41L2, CPD, HACD3, IL1R1, KTN1, GLS, MED13, CRABP1, FGFR2, SERPINE1, CRK,
RNASET2, SNAI2, FLNA, TMEM204, EPHA3, DAPK1, CXCL8, HSPA1A, LONP2, SERINC3, SERPINB1, GOLGA2, RAB29, ZNF331, PPM1B, RAB11A, FKBP14, CD24, IGF1R, SCD, TSPAN8, NEFM, CRLF1, DNAJC16, PAFAH1B1,
EAPP, TOB2, PTBP1, LGALS3, HBD, PKD2, GSN, DUSP5, NKTR, HSP90AB1, RAB40B, CST1, ITPR1, ROBO1, ALDOA, SCG5, GNAI1, BMP7, SRRM2, EGR2, AMIGO2, PLCB3, SUN1, BEX3, ITGA6,
BCL2L1, GNA13, IGHD, ATP2A2, XRCC5, RBBP8, SLC12A2, CALD1, GATAD1, FABP7, GPI, MMP9, SPEN, RAP2A, LUM, IL1R2, PSMD4, TIMM9, EIF5A, BACE2, CKLF, HS3ST2, HMGCR, PTPRO, PRKCI,
EGFR, TFRC, TOX3, SWAP70, SELENOW, PLPP3, WARS1, ZBTB35, TXNDC9, GRB7, INSIG1, SELENOP, ADAMDEC1, NCALD, CNIH1, CHI3L1, ANPEP, KLHL21, YWHAE, COXFA4L2, ZBTB18, CCL2, IGHM, GPX3, WASL,
OLFM4, CRKL, HSPA2, LEPROT, GATA2, CPB1, DHX9, TMEM176B, MRPL42, RFTN1, PTPRD, SERBP1, GATM, TIMP3, SLC1A4, PRPS1, ACTC1, ADAM12, GTF2I, HP, SLC27A3, HMGCS1, HLA-B, PLAAT4, ZBTB38,
LEF1, MARCHF6, CDC42BPA, HNRNPD, COA3, PCBP2, CDC5L, CTSZ, SMC2, CXCL11, AGR2, CDC123, OXA1L, TGFB1I1, S100P, CYP4B1, FBXO21, ACD, IDO1, TGM2, PDAP1, PMP22, DNM1L, CD9, MTF2,
PLAT, PKN2, MCL1, TTC3, HSPB8, LTB, HSPA4, MCM4, SYBU, CHST15, GCA, REG1B, TRD

Set: AKT1.CAMK2A.CHEK1.LCK.MAPK1.MAPK11.MAPK12.MAPK14.MAPK8.PRKCA.ROCK1.RPS6KB1.SGK1 CPC017 A549 6H:BRD-A81177136-001-03-6:10
